CENPL
Homo sapiens, CM4AI KOLF21J CRISPRi Gene Perturbation Atlas, Harmonizome

Up-regulated genes (212):
AARS1 ABCB1 ABCB11 ABCC9 ACADL ACP4 ADGRF3 AGAP2 AKR1B15 AKR1D1 ANG ANKRD30A ANKRD37 AOC1 APOBEC3H APOL3 ARHGAP20 ARHGEF12 ARPP21 ARSI ASCC2 ASCL2 ATP1A4 B3GNT3 BCL2L10
BIRC3 BLM BTBD18 C22orf42 C8G CACNG2 CARD14 CATSPERQ CCDC170 CCDC194 CCDC38 CCDC68 CCL22 CCNB3 CCNO CD37 CD38 CDHR4 CDK19 CECR2 CEL CERKL CFAP54 CFAP73 CFC1
CLIP4 CNIH2 CNOT8 CRHR1 CYB561D2 CYP2C19 DMTN DNMBP EBF3 EFCAB12 EFCAB3 EIF2S3B ELMOD1 ENTPD2 EPHA10 EPHB3 F10 FAM107A FAM180B FAM3D FDXACB1 FGF9 FMOD FOXA2 FOXP2
FXYD3 FZD9 GAB3 GIPC3 GLIPR1L1 GMNC GOLGA6L4 GOT2 GPR20 GPR68 GPRC5D GRIN3B GSDMA GSG1 HIPK4 HSPB6 HTD2 HTR1B IGSF22 IQCJ IRX5 ITLN2 JOSD2 KCNA3 KCNK4
KCNS1 KDM7A KLB KLHL22 KLHL42 KLHL6 KLRF1 LDLRAD3 LECT2 LRFN1 LRRC72 LSMEM1 MAMLD1 MAP2 MCF2L2 MEIS2 MLN MSH2 MYO1C MYOCOS NACA2 NCR3LG1 NOBOX NPFF NPIPA9
OR14A16 OTC OTP PARP4 PCDHA6 PCDHB11 PDCD1 PDE7B PGAM4 PLD6 PLK5 PMFBP1 POMC PRAP1 PRDM12 PRELP PRG2 PROB1 PRRT4 PRSS55 PTGS1 RBM24 RGPD3 RNF212 RPL26L1
RPP14 RSPO1 RTP1 RUBCN RXFP3 S100A10 SAMD15 SAXO5 SCGB3A1 SCIN SEPTIN12 SERPINE3 SH2D4B SHBG SHISA7 SI SLC10A4 SLC10A6 SLC26A5 SLC39A4 SLC46A1 SLC4A3 SMIM41 SMPD3 SNX32
SPIB SPMIP2 SRSF8 SSTR5 STK33 TAF5L TCF21 TCIRG1 TCP11 TGM2 TLDC2 TLR8 TMEM190 TMEM191C TMEM238L TPPP2 TREH TTPA TULP4 TXLNB UNC13B UNC93A UPB1 UPP2 USH1G
VPREB3 VSTM2A WFDC11 WNT8B WRN ZAN ZBTB26 ZC3H12D ZFP57 ZNF223 ZNF675 ZSCAN29
